Gene list: Butenafine
Species: Homo sapiens
Database: Enrichr library LINCS L1000 Chem Pert Consensus Sigs
Set type: genes differentially expressed after treatment with a drug or compound
Resource: https://maayanlab.cloud/sigcom-lincs/#/Download

Up-regulated or higher (248):
ACAT1, NPTX2, ZNF32, NFKB2, IL20RA, BNC2, MSMB, CYFIP2, CCL4, FLRT2, IFI27, S100P, DES, GALNT1, RUVBL1, LBH, GEM, ADAM28, SGCB, PLN, WIF1, COL2A1, ACP5, DFFB, DLK1,
MAGEA6, GPRC5A, FBXO21, SORBS2, PER1, CALCB, KIF1A, MALT1, SERPINB3, SLC4A4, TFF3, PRR16, PFN2, ENOPH1, BANK1, DLD, TMC6, TPPP3, CALCA, STC1, SWAP70, GSTM3, RAB11FIP2, HS2ST1, WASHC4,
PLPP3, SFTPD, GMDS, POLG2, SST, ACAA2, PHACTR1, MAGED1, SLC22A3, DUSP22, RAMP1, HES1, TCN1, XBP1, TSPAN1, OSBPL8, HSPA8, PCSK2, STARD13, NME3, MMP12, CCN2, CDC20, TMEM231, PACSIN3,
RGS4, ABCB6, TSPYL5, BID, SMTN, PEX6, YPEL1, CXCL13, CES1, TNS3, CCN1, KCNJ15, NPY1R, HSD17B12, CCNB1IP1, BICC1, SYNGR3, KCNK12, EXOSC4, CXCL6, CHMP4A, HSD17B6, FOXD1, TCIM, VPREB3,
CRLF1, COCH, ALCAM, EGR3, SNAPC1, LGALS3BP, CYP39A1, COL21A1, LGALS1, FXYD6, SERPINA6, CD81, GALC, POPDC3, POLR2I, EGR1, PLSCR4, PAX5, SMURF2, THBD, SPRY2, RUNX3, PLK2, BAG2, MNAT1,
PLA2G4C, MMP9, CTNND1, GAS1, CDKN1C, ARMCX2, CNN3, TTN, CLDN1, CACNA2D2, METRN, S100A7, NINJ2, FAM149A, GLI2, CXCL1, ZFP36L1, SMU1, SERPINB4, MMP10, SEC14L1, AXL, ATXN10, GPR137B, FKBP3,
NETO2, GZMK, HOXB6, POU2AF1, GMPR2, MRPS16, HSPA2, P4HA1, PROM1, AKR1B1, MXRA7, SCGB1A1, PRUNE2, FRZB, TAC1, MGP, SNRPD3, BCHE, EDNRB, DUSP1, MOAP1, E2F2, ADIRF, ACTC1, FZD2,
TIMM9, P2RX5, FERMT2, ZIC1, GM2A, KCNJ16, NDN, CALML4, NR4A2, YME1L1, ADAMTSL3, DNAJB4, XCL1, GNG12, HOXC10, SMS, CASK, SELENOW, NR4A1, RASGRP3, COTL1, MDK, RBP1, NNMT, NTS,
ALDH1A3, DUSP10, SRPX, TBX1, NEFH, THAP11, BEX1, SFTPC, ENO3, WWTR1, LGR5, COL9A3, SEL1L3, SPAG1, RHOB, CTSH, PDP1, ADAM10, SLC15A2, HOXB7, CHEK2, FPGS, TMEM47, FOSB, FAT4,
TXNDC9, TIMP2, EPHA3, ELOVL5, GPI, C7, CAPN6, PCSK1, UCHL1, ENC1, CST7, FKBP1B, STX1A, SERPINA3, MS4A1, IDO1, ICAM2, TLR4, ENPP4, RGS1, MAGEA3, LDB2, NKG7

Down-regulated or lower (245):
ABCG2, ACAT2, ACSL1, ACVR1B, ADAM12, ADD3, ADIPOQ, AFP, AFTPH, AHNAK, AK4, AKR1B10, ALAD, ALDH3B2, ANP32B, ANXA1, AP1M2, APOA1, APOB, AQP1, ARHGEF3, ARL4A, ARL4C, ASRGL1, ATG3,
ATP2B1, ATP9A, AUTS2, BCL7B, BEX3, BMP2, BRINP3, BST2, BTBD3, CA12, CA2, CAB39, CASP10, CCN5, CCNG2, CCR1, CD177, CD1B, CD1E, CD200, CD34, CDA, CDC42, CDH1, CDK5R1,
CDKN2AIP, CEMIP2, CES2, CES3, CHI3L1, CHTOP, CIDEC, CKAP4, CLEC11A, CLU, CNOT4, COBLL1, COL15A1, COL1A1, COL1A2, COL3A1, COL5A1, CP, CPE, CRABP2, CRYBG1, CST3, DACH1, DDX21, DENND1B,
DEPTOR, DHRS11, DIAPH1, DMTF1, DNTT, DOCK10, DPP4, EML3, EMP3, ERBB4, ESR1, EXPH5, F13A1, F5, FCER1A, FIS1, FST, GALNT6, GATA3, GBP2, GIMAP6, GNA11, GNAS, GOLGA8A, GRB7,
HBB, HDHD3, HEBP2, HEY2, HILPDA, HLA-DQA1, HLA-G, HMBOX1, HSPA1A, ID4, IDH1, IFI44, IFI44L, IFRD2, IGF1, IGFBP6, IGSF3, IL17RB, IL1R1, IL1RN, IL6R, INSR, ISOC1, ITGAE, ITIH5,
KIAA0753, KIF13B, KIF5C, KLK5, KMT2A, KMT5B, KRCC1, KRT14, KRT18, LIMA1, LPIN1, LUM, LYST, LYZ, MAMLD1, MAPK6, MECOM, MED1, MKRN1, MME, MREG, MSH6, MTUS1, MUC1, MUC16,
MXI1, MYB, MYCL, MYO5C, NCOA6, NFKBIB, NMU, NOVA1, NRCAM, NSG1, ORC1, OVOL2, OXTR, PBX3, PCSK5, PDXDC1, PEA15, PERP, PHACTR4, PLA2G2A, PLCL2, PLEKHM1, PLOD3, POSTN, PRKCA,
PTGS2, PTPRE, R3HDM4, RAD23B, RASA4, RASGRP1, RASSF2, RBM47, RBM5, RFC2, RGS17, RNASE2, RNF24, ROBO1, S100A10, S100A8, SC5D, SCGB1D2, SCGB2A2, SCN3A, SDC4, SETD5, SFRP1, SH3BGRL3, SH3TC1,
SLC2A5, SLC7A1, SMAD1, SORL1, SPINK1, SPINT2, STXBP1, TATDN2, TCF4, TENT5A, TF, TFAP2C, THBS2, TJP2, TLE4, TMEM164, TMPRSS3, TNFSF4, TPD52, TPSAB1, TPSB2, TRAF3IP2, TRIB3, TRIM14, TTR,
TXN, UBE3C, UGT2B28, USP7, VAMP8, VPS28, VTCN1, WASF2, XPNPEP1, XPO7, XYLT1, ZBED2, ZDHHC6, ZFP36L2, ZKSCAN1, ZMYND8, ZNF107, ZNF232, ZNF586, ZNF83
